Organism: Homo sapiens
Source: CM4AI KOLF21J CRISPRi Gene Perturbation Atlas, Harmonizome

Up-regulated genes (230):
ACE2, ADAM2, AGAP2, AGAP3, ALDH1A2, ALKBH4, ALOX15B, ANKS4B, APOA1, AQP6, ASIC3, ATP2B3, AVPR1B, B4GALNT2, BABAM1, BAZ1A, BDKRB1, BHLHA15, BHLHE41, BMPR2, BRICD5, BSND, CA12, CALHM5, CARNS1,
CCDC116, CCDC74B, CCDC83, CCNYL1, CD1C, CD48, CDH1, CDHR4, CEACAM8, CENPS, CEP164, CFAP299, CIBAR2, CIMAP1D, CLEC4G, CLEC7A, CLHC1, CMPK2, CNMD, CNR2, CNTN1, CST7, CTF1, CXCR5, CYP2B6,
CYP4B1, DAO, DBH, DCAF12L2, DCST1, DCUN1D5, DDR1, DDX53, DEFB131B, DIRAS2, DMP1, DNAJB11, DPF3, DSTYK, EFCAB12, EGR3, EIF2S3B, EIF4E1B, EOMES, ERI1, ESF1, EXOC3L1, F2, F2RL2, FAM216B,
FAM81B, FCER2, FOXD1, FOXM1, FOXN4, FRK, FXYD2, FXYD3, GARIN6, GASK1B, GC, GCC1, GCH1, GH2, GJC2, GLIPR1L2, GMFG, GNA15, GOLGA8N, GPATCH4, GPR12, H1-5, H2BW1, H3C14, HAVCR1,
HBA2, HBM, HDGFL3, HDLBP, HES7, HHIPL2, ICAM4, ID2, IFT25, IL1A, IRF8, ITGA11, KCNA2, KCNA5, KIF19, KIN, KLHL6, KRT17, KY, LAMP3, LAS1L, LGALS4, LHFPL7, LRRC38, LRTM3,
LY6G6C, LY6L, LYL1, MEIOSIN, MESP1, MIP, MRC1, MRPL48, MSANTD1, MTMR3, MYO16, NKX2-6, NKX3-1, NPFF, NPIPA7, NPIPA8, NPIPB9, NTRK1, OPRK1, OR10A6, OR4D9, OR6B1, OSTN, OTX2, OXER1,
PADI1, PADI3, PAGE2B, PARP9, PDIA2, PLA2G5, POLR1E, PPP1R27, PRB4, PRDM7, PRKCB, PROZ, PRPF39, PRR35, PSD2, PSORS1C1, PTPRS, RAD21L1, RASL11B, RBM43, REELD1, RFX7, SBK3, SCRT2, SDHB,
SEC14L3, SERPINB3, SERTM2, SFTA2, SGPP2, SHTN1, SIDT1, SLC14A1, SLC22A7, SLC2A2, SLC35F3, SLC4A1, SLC7A9, SLX1B, SMC1A, SMG1, SMPD1, SNTN, SOAT2, SP6, SPATA1, SPI1, SPINK4, SPINK6, SPMAP1,
STAB1, SULT1A2, TAF9B, TBC1D3L, TCEAL2, TDO2, TDRD9, TEX13D, TEX46, TIAM2, TMEM132E, TMEM230, TMPRSS11D, TPRX1, TREML1, TREX2, TRIM21, TRMO, VSX2, WDR55, WFDC1, WSB2, ZBTB14, ZFP82, ZFP92,
ZNF34, ZNF595, ZNF705A, ZNF831, ZNF98

Silenced gene: BEND4
